CPC014 A549 24H-BRD-K10906552-10.0
Homo sapiens, Enrichr library LINCS L1000 Chem Pert

Set type: genes differentially expressed after treatment with a drug or compound
Resource: https://clue.io/

Up-regulated or higher (132):
- AAK1 (AP2 associated kinase 1)
- ABCA5 (ATP binding cassette subfamily A member 5)
- ABRAXAS2 (abraxas 2, BRISC complex subunit)
- ADAMTS7 (ADAM metallopeptidase with thrombospondin type 1 motif 7)
- ADAMTS8 (ADAM metallopeptidase with thrombospondin type 1 motif 8)
- AK2 (adenylate kinase 2)
- AKR1C2 (aldo-keto reductase family 1 member C2)
- ALDH7A1 (aldehyde dehydrogenase 7 family member A1)
- ANXA2 (annexin A2)
- AP1G2 (adaptor related protein complex 1 subunit gamma 2)
- APBB2 (amyloid beta precursor protein binding family B member 2)
- ARF3 (ARF GTPase 3)
- ARHGAP33 (Rho GTPase activating protein 33)
- ARHGAP35 (Rho GTPase activating protein 35)
- ARID1A (AT-rich interaction domain 1A)
- ARIH1 (ariadne RBR E3 ubiquitin protein ligase 1)
- ARSD (arylsulfatase D)
- ATXN2L (ataxin 2 like)
- B9D2 (B9 domain containing 2)
- BAIAP2 (BAR/IMD domain containing adaptor protein 2)
- BAP1 (BRCA1 associated deubiquitinase 1)
- BCL7A (BAF chromatin remodeling complex subunit BCL7A)
- BCLAF1 (BCL2 associated transcription factor 1)
- BMP10 (bone morphogenetic protein 10)
- BMP15 (bone morphogenetic protein 15)
- BPESC1 (blepharophimosis, epicanthus inversus and ptosis candidate 1)
- C11orf71 (chromosome 11 open reading frame 71)
- CA4 (carbonic anhydrase 4)
- CACNA1B (calcium voltage-gated channel subunit alpha1 B)
- CACNA1D (calcium voltage-gated channel subunit alpha1 D)
- CARD8 (caspase recruitment domain family member 8)
- CCDC59 (coiled-coil domain containing 59)
- CCKBR (cholecystokinin B receptor)
- CCL25 (C-C motif chemokine ligand 25)
- CCNA1 (cyclin A1)
- CCND2 (cyclin D2)
- CCP110 (centriolar coiled-coil protein 110)
- CD44 (CD44 molecule (IN blood group))
- CD80 (CD80 molecule)
- CEP104 (centrosomal protein 104)
- CHRD (chordin)
- CLDN15 (claudin 15)
- COPZ2 (coat protein complex I subunit zeta 2)
- CPN2 (carboxypeptidase N subunit 2)
- CST8 (cystatin 8)
- CTBP2 (C-terminal binding protein 2)
- CXCL3 (C-X-C motif chemokine ligand 3)
- CXCR3 (C-X-C motif chemokine receptor 3)
- CXCR4 (C-X-C motif chemokine receptor 4)
- CYP51A1 (cytochrome P450 family 51 subfamily A member 1)
- DDX42 (DEAD-box helicase 42)
- DGCR8 (DGCR8 microprocessor complex subunit)
- DHRS12 (dehydrogenase/reductase 12)
- DMWD (DM1 locus, WD repeat containing)
- DNAAF2 (dynein axonemal assembly factor 2)
- DNMT3L (DNA methyltransferase 3 like)
- DNTTIP2 (deoxynucleotidyltransferase terminal interacting protein 2)
- DR1 (down-regulator of transcription 1)
- DST (dystonin)
- DZIP1 (DAZ interacting zinc finger protein 1)
- ECH1 (enoyl-CoA hydratase 1)
- EIF4B (eukaryotic translation initiation factor 4B)
- ELAC2 (elaC ribonuclease Z 2)
- EN1 (engrailed homeobox 1)
- ERBB3 (erb-b2 receptor tyrosine kinase 3)
- FYN (FYN proto-oncogene, Src family tyrosine kinase)
- GADD45A (growth arrest and DNA damage inducible alpha)
- GHR (growth hormone receptor)
- GOLGA1 (golgin A1)
- GRIN2A (glutamate ionotropic receptor NMDA type subunit 2A)
- GSC2 (goosecoid homeobox 2)
- HAB1
- HCG4B (HLA complex group 4B)
- HDGFL3 (HDGF like 3)
- HERC6 (HECT and RLD domain containing E3 ubiquitin protein ligase family member 6)
- HFE (homeostatic iron regulator)
- HNF4G (hepatocyte nuclear factor 4 gamma)
- HNRNPL (heterogeneous nuclear ribonucleoprotein L)
- HOMER2 (homer scaffold protein 2)
- ICAM3 (intercellular adhesion molecule 3)
- ID4 (inhibitor of DNA binding 4)
- IGHA1 (immunoglobulin heavy constant alpha 1)
- IGKC (immunoglobulin kappa constant)
- IL22RA1 (interleukin 22 receptor subunit alpha 1)
- ITPR1 (inositol 1,4,5-trisphosphate receptor type 1)
- KCNK1 (potassium two pore domain channel subfamily K member 1)
- KCNK10 (potassium two pore domain channel subfamily K member 10)
- KDM6A (lysine demethylase 6A)
- KIF15 (kinesin family member 15)
- KIF18B (kinesin family member 18B)
- LETM1 (leucine zipper and EF-hand containing transmembrane protein 1)
- LHFPL6 (LHFPL tetraspan subfamily member 6)
- LILRB3 (leukocyte immunoglobulin like receptor B3)
- MAP3K4 (mitogen-activated protein kinase kinase kinase 4)
- MPC2 (mitochondrial pyruvate carrier 2)
- MPIG6B (megakaryocyte and platelet inhibitory receptor G6b)
- NABP1 (nucleic acid binding protein 1)
- NFIB (nuclear factor I B)
- NPEPL1 (aminopeptidase like 1)
- NPTN (neuroplastin)
- NPY (neuropeptide Y)
- NR0B1 (nuclear receptor subfamily 0 group B member 1)
- NR0B2 (nuclear receptor subfamily 0 group B member 2)
- PAGR1 (PAXIP1 associated glutamate rich protein 1)
- PDS5A (PDS5 cohesin associated factor A)
- PIP4K2B (phosphatidylinositol-5-phosphate 4-kinase type 2 beta)
- PLSCR3 (phospholipid scramblase 3)
- PNP (purine nucleoside phosphorylase)
- PPP1R17 (protein phosphatase 1 regulatory subunit 17)
- PPP6R1 (protein phosphatase 6 regulatory subunit 1)
- PRCP (prolylcarboxypeptidase)
- PTPRO (protein tyrosine phosphatase receptor type O)
- RAB3GAP2 (RAB3 GTPase activating non-catalytic protein subunit 2)
- REEP4 (receptor accessory protein 4)
- SLC17A7 (solute carrier family 17 member 7)
- SORBS3 (sorbin and SH3 domain containing 3)
- SPEN (spen family transcriptional repressor)
- ST8SIA3 (ST8 alpha-N-acetyl-neuraminide alpha-2,8-sialyltransferase 3)
- STX1A (syntaxin 1A)
- TGOLN2 (trans-golgi network protein 2)
- TJP1 (tight junction protein 1)
- TLCD3A (TLC domain containing 3A)
- TRIM13 (tripartite motif containing 13)
- UBTD1 (ubiquitin domain containing 1)
- UTP14A (UTP14A small subunit processome component)
- UTP25 (UTP25 small subunit processome component)
- VCAM1 (vascular cell adhesion molecule 1)
- VGLL4 (vestigial like family member 4)
- ZNF787 (zinc finger protein 787)
- ZNHIT2 (zinc finger HIT-type containing 2)
- ZNHIT3 (zinc finger HIT-type containing 3)
- ZNHIT6 (zinc finger HIT-type containing 6)

Down-regulated or lower (149):
PSPH, CD52, ASPN, ATP6V1D, GRK5, EP300, LINC01565, PMAIP1, DSP, CENPC, ARL4C, ERGIC3, B3GALT1, DIAPH1, CDHR1, POP4, FDFT1, TMEM258, ACTR5, CD63, AMZ2, FUBP1, IL16, DR1, ATP2B3,
ELP5, ATP5PD, ARID4B, FGA, CAPRIN1, ALX3, APBB2, EIF1AX, BECN1, ARHGAP25, MAP4K4, CLEC4M, USP14, TPD52L2, CABIN1, DEFB1, CRB1, EPS8L1, BCLAF1, DHDDS, TASOR2, AHNAK, HLA-DPA1, MYO1F, EVA1B,
ACTL6B, AKT3, EMX1, EDNRB, CACYBP, CEP135, RPAP1, GLOD4, NOC2L, COIL, CGGBP1, RPL13A, ANK1, RNMT, SMNDC1, CREB1, IL12A, CCDC88A, TMA16, SCAND1, AIMP2, KCND3, ATP2A3, ASCL1, CD8B,
CRYBB1, CYLD, CHRNA4, ALDOB, GNAT3, ZNF148, MTCL1, ELK4, BGN, GATA3, AP3S2, TMCO1, CALY, IFNA14, ANXA2P2, CFLAR, BTBD7, PIGB, CLDN18, DCAF6, ANKRD12, PMM2, DCSTAMP, ADAMTS9, RAC2,
CD86, ADRA1A, BAIAP3, ARAP2, NRAS, CASKIN2, METTL4, EML3, PTK2B, GPR85, BET1, ERLIN1, HLTF, GNG5, DHRS7B, FGFR2, ACTN4, APOB, CROCCP3, ACSBG1, LAMB4, CD81, PRL, EHMT1, TAPBPL,
JADE2, CALR, COBLL1, RAB27A, GABRR2, CCDC25, AASDHPPT, CRISP3, ATP9A, CFAP410, CALHM2, GYS1, CCL5, GDF3, CHD3, GNA11, ADCK2, BIN1, CBLB, CCZ1, HFE, PDGFA, NELFB, CLN3
